# Lipopolysaccharide E. Coli O55:B5-1.25 mg/kg in Saline-Rat-Liver-1d

Organism: Rattus norvegicus
Source: Enrichr library DrugMatrix
Set type: genes differentially expressed in rat or human cells and tissues after a compound
Resource: https://ntp.niehs.nih.gov/drugmatrix/

Up-regulated or higher (307):
Lcn2, Cept1, Ammecr1l, Mdh2, Isyna1, Zfand6, Nedd4, Plac8, Tram1, Fabp1, Spcs3, C5l1, Apcs, Marcks, Lgals3bp, Tnfrsf9, Tmed9, Havcr1, Pck1, Il1b, Rps17, Avpr1a, Agpat2, Rbis, Pgam1,
Selenow, Hadhb, Lcat, Hsd3b7, Orm1, Usp18, Rnd2, Pla1a, Ubl3, Pecr, Fabp7, Rnf5, Vim, Slc27a2, Capg, Prkar2a, Tpm4, Oas1k, Atp5f1d, RT1-Da, Slpi, Snrpb, Mrps12, Nfib, Pon2,
Gne, Cyp7a1, C4bpa, Cd302, Idi1, Anxa1, Rpl32, Hmox1, Cyp8b1, Adgre5, Fkbp1a, Sptbn1, Apoa1, Psmb3, Irf7, Apoa2, Selenof, Cyb5b, Sult2a1, Diaph1, Scarb1, Sdf4, Hmgcs1, Os9, Cstb,
Gda, S100a4, Lamtor2, Dstn, Cd63, Tpt1, Tgoln2, Lrp11, Nudt4, Creld2, RGD1565157, Clu, Bsg, Cnp, Tmem256, Esd, Galnt2, Rad23b, Cyp51, Lrp1, Smpd1, Gmfg, Col4a1, Cox5a, Ctsd,
Uba2, Rfc1, Tubb5, Pdia5, Akr1d1, C9, HIST1H4B, Lman1, Psma6, Pacc1, Plpp3, Acta2, Plaat3, F10, Ece1, Acp5, Cisd3, Canx, LOC498277, Tfrc, Cotl1, Sult1a1, Glod5, Atp5mc2, Cebpd,
Osgin1, Fkbp11, Pgap6, Fndc3a, Atp5po, Stt3b, LOC100910973, Ssr3, Rpl10, LOC120101643, Rbbp7, Ifngr1, Marchf6, Rps19, Serpina3n, Cxcl9, Ssr2, Srd5a1, Rps15, C2, Gngt2, Cd48, Manf, S100a9, Cltc,
Ccl2, Serpina7, Flna, Dlc1, Emc10, Serpina11, Gsap, Vdac3, Fbp1, Popdc2, Mbl1, Rpsa, Pnp, Skap2, HIAT1, Dram2, Cxxc5, Rpl39, Lyve1, Hp, Abhd2, Rrp7a, Cd53, F5, Psme2,
Asgr1, Plbd2, Phb2, C1s, Ephx2, Dennd5a, Polg2, Pnrc1, Txn1, Selenop, Cpn1, Cnot8, Churc1, Nfe2l2, Psma1, Akr1a1, RT1-DMb, Fgf9, Kdelr2, Hmgn1, Tmed2, Slc16a1, Msmo1, Cd14, Tspan3,
Sub1, Tagln2, Pdia4, Gk, Eci3, Clec4a3, Rps20, Cfl1, Lypla2, Stard10, Lgals3, Ei24, Sigmar1, Ninj1, Lamp2, A2m, C3, Rbp1, Rack1, Tmem97, Masp1, Nr1h4, Clic2, Rnaset2, Prdx2,
Ube2l6, Gabarap, Tmem176a, Tmed7, Ccl6, Psmb9, Hadh, C1qbp, Dcn, Ehd1, Tm4sf4, Tent2, Adora3, C4bpb, Ldha, Apoa5, Rpl29, Dnajc3, Rps11, Sec11c, Sdf2l1, Sdcbp, Nme2, Cp, Hspa5,
Jak3, Rpl6, Sparc, Pgls, Fgb, Stat3, Zfp36l1, Vegfa, Tmed10, Pdia3, Itih4, Rps10, Col18a1, Nlgn2, Sod2, Adh1c, Serpina10, Cdc50a, Cdh1, Tyrobp, Rpl10a, Sec11a, Vtn, Gpnmb, Agt,
Slc6a13, Zfp598, Serping1, Ankrd13c, Akr1c14, Tgm2, P4hb, Decr1, Atp6ap2, Snrpel1, Bmp1, Psme1, Ldhal1, Maob, Cd74, Rpl12, LOC690768, Oaf, Nipsnap3a, Pcolce, Arhgdib, Lyz2, Hck, Cfi, Hnrnpm,
Erlin1, RGD1561181, Myh9, Serpinb9, Rps8, Fcgr3a, Psmb10

Down-regulated or lower (293):
Aadac, Aadat, Abcb11, Abcc6, Abhd14b, Acaa1b, Acaa2, Acadm, Acat1, Acly, Acox2, Acsl4, Adhfe1, Adra2b, Adtrp, Agxt2, Ahcy, Aifm1, Akr7a3, Alas2, Alb, Aldh3a2, Aldh6a1, Amfr, Ang,
Aox1, Apoc1, Apoe, Aqp5, Arg1, Arhgef28, Aspg, Tat, Atp5f1a, Atp5f1c, Atp5mc1, Atp5mc3, Azgp1, Baat, Banf1, Bcas2, Bckdhb, Bkgd, Bola1, Bri3, Btf3, C1qa, Ca3, Cavin3, Ccl22,
Ccs, Cdo1, Cela1, Ces1c, Ces1e, Cideb, Cisd1, Clcn1, Clec4f, Clpx, Cmbl, Comt, Cox7b, Cpb2, Cpq, Creg1, Crem, Crym, Cth, Cyb5a, Cyp1a2, Cyp2a2, Cyp2c11, Cyp2c22, Cyp2c6,
Cyp2e1, Cyp2f4, Cyp3a18, Cyp3a23-3a1, Cyp4f6, Dapk1, Dcxr, Ddc, Dgat2, Dhrs1, Dhtkd1, Dio1, Dnase1l3, Uox, Dpys, Dynll2, Dynlt3, Echs1, Eef1b2, Ehhadh, Eif2s2, Eif5, Enpp2, Ephx1, Etfb,
Ethe1, Fads2, Fahd1, Fahd2a, Fam162a, Fasn, Fbxo9, Fcgrt, Fcna, Fetub, Fh, Fmo1, Fst, Ftcd, Fth1, G0s2, G6pc1, Gamt, Gars1, Gbe1, Gc, Gchfr, Gck, Gclc, Gdf15,
Gldc, Gls2, Glyatl2, Gnmt, Gpat4, Grhpr, Gsta2, Gstm1, Gsta3, Gstt3, Gucy1b2, H1f0, Hacl1, Hal, Hao2, Herpud1, Hrg, Hsd17b10, Hsd17b2, HSD3B, Hspb3, Hspb8, Hspe1, Ibsp, Icam1, Inmt,
Insig2, Isca2, Ivd, Ivns1abp, Khk, Kmo, Kynu, Larp4b, Ldhd, Lipc, LOC685548, Macrod1, Map2k5, Marveld1, Mcee, Me1, Mgat3, Mgat4b, Mgst1, Mif, Mogs, Mrpl15, Mrpl28, Mrps25, Mrps35,
Mrps5, Msrb1, Mtarc1, Mtch2, Naxd, Naxe, Ndufa10l1, Ndufa5, Ndufb5, Ndufb7, Ndufs2, Ndufv2, Nit1, Nme3, Nptxr, Nrep, Numb, Otc, Pabir1, Pah, Pccb, Pebp1, Peli1, Pemt, Pfkfb1,
Pgrmc1, Pigr, Pklr, Pmpca, Pmvk, Polr2i, Pon1, Ppa1, Ppcs, Ppdpf, Ppif, Ppp1r3c, Prodh1, Prodh2, Prph, Psma4, Psma5, Psmd6, Ptgr1, Pth2r, Pts, Pttg1ip, Pxmp2, Rarres2, Rcbtb2,
Rdh16, Rdh7, Retsat, RGD1564906, Rida, Rnase4, Rnls, Rpl18, Rps3a, Samm50, Sar1b, Sdhb, Sdhd, Sds, Selenbp1, Serpina3c, Serpina3m, Serpind1, Sert1, Shmt2, Slc10a1, Slc17a5, Slc19a2, Slc22a1, Slc25a25,
Slc2a2, Slc35b4, Slc37a4, Slc7a9, Slco2b1, Smad5, Smim14, Sod1, Spp2, Sqor, St3gal6, Stac3, Stbd1, Sult1e1, Tbca, Tcp1, Thnsl2, Timm23, Tln2, Tmem14c, Tmem205, Tmt1a, Tpsb2, Trap1, Tsc22d1,
Tsku, Tst, Tubb4b, Txnip, Ubl4a, Ugp2, Ugt2b15, Upb1, Uqcrh, Urah, Use1, Uso1, Vkorc1, Wfdc2, Xylb, Zeb1, Zfp354a
